Organism: Homo sapiens
Source: Harmonizome dataset Tahoe Therapeutics Tahoe 100M Perturbation Atlas
Set type: drug perturbation
Association: gene-drug perturbation associations by differential expression of gene following drug perturbation
Measurement: gene expression by RNA-seq

Increased expression (100):
- MT2A (metallothionein 2A)
- CAPRIN2 (caprin family member 2)
- NPM1 (nucleophosmin 1)
- HSP90AB1 (heat shock protein 90 alpha family class B member 1)
- PTMA (prothymosin alpha)
- GBE1 (1,4-alpha-glucan branching enzyme 1)
- KTN1 (kinectin 1)
- DST (dystonin)
- RPS12 (ribosomal protein S12)
- RPS2 (ribosomal protein S2)
- GPRC5A (G protein-coupled receptor class C group 5 member A)
- KMT2E (lysine methyltransferase 2E (inactive))
- MSN (moesin)
- PRRC2C (proline rich coiled-coil 2C)
- RPS6 (ribosomal protein S6)
- UACA (uveal autoantigen with coiled-coil domains and ankyrin repeats)
- GOLGA4 (golgin A4)
- SETD5 (SET domain containing 5)
- ANKRD12 (ankyrin repeat domain 12)
- TXNIP (thioredoxin interacting protein)
- PNISR (PNN interacting serine and arginine rich protein)
- RPL37A (ribosomal protein L37a)
- SET (SET nuclear proto-oncogene)
- SLK (STE20 like kinase)
- CENPF (centromere protein F)
- ITGB1 (integrin subunit beta 1)
- ADAM17 (ADAM metallopeptidase domain 17)
- LRRFIP1 (LRR binding FLII interacting protein 1)
- DOCK11 (dedicator of cytokinesis 11)
- CDK19 (cyclin dependent kinase 19)
- ESYT2 (extended synaptotagmin 2)
- RBM25 (RNA binding motif protein 25)
- TPM3 (tropomyosin 3)
- PIAS2 (protein inhibitor of activated STAT 2)
- ANKRD36 (ankyrin repeat domain 36)
- YEATS2 (YEATS domain containing 2)
- SRSF11 (serine and arginine rich splicing factor 11)
- ERRFI1 (ERBB receptor feedback inhibitor 1)
- RAI1 (retinoic acid induced 1)
- MYH9 (myosin heavy chain 9)
- RPS3 (ribosomal protein S3)
- DNAJC5 (DnaJ heat shock protein family (Hsp40) member C5)
- TOP2A (DNA topoisomerase II alpha)
- SRRM2 (serine/arginine repetitive matrix 2)
- SMG1 (SMG1 nonsense mediated mRNA decay associated PI3K related kinase)
- RPL7A (ribosomal protein L7a)
- PRELID2 (PRELI domain containing 2)
- RPL21 (ribosomal protein L21)
- XPO1 (exportin 1)
- GPAT3 (glycerol-3-phosphate acyltransferase 3)
- PLEKHA4 (pleckstrin homology domain containing A4)
- SLC4A7 (solute carrier family 4 member 7)
- EIF5B (eukaryotic translation initiation factor 5B)
- ZNF292 (zinc finger protein 292)
- ANGPTL4 (angiopoietin like 4)
- NUP58 (nucleoporin 58)
- LUC7L3 (LUC7 like 3 pre-mRNA splicing factor)
- MLLT10 (MLLT10 histone lysine methyltransferase DOT1L cofactor)
- EREG (epiregulin)
- RPS8 (ribosomal protein S8)
- ANP32B (acidic nuclear phosphoprotein 32 family member B)
- BNIP3L (BCL2 interacting protein 3 like)
- GCNT2 (glucosaminyl (N-acetyl) transferase 2 (I blood group))
- RPS29 (ribosomal protein S29)
- ADAM10 (ADAM metallopeptidase domain 10)
- PNN (pinin, desmosome associated protein)
- FNIP1 (folliculin interacting protein 1)
- SYNCRIP (synaptotagmin binding cytoplasmic RNA interacting protein)
- PTBP2 (polypyrimidine tract binding protein 2)
- BCAR3 (BCAR3 adaptor protein, NSP family member)
- FOSL1 (FOS like 1, AP-1 transcription factor subunit)
- RPS17 (ribosomal protein S17)
- PCBP2 (poly(rC) binding protein 2)
- RPL9 (ribosomal protein L9)
- VEGFA (vascular endothelial growth factor A)
- ATRX (ATRX chromatin remodeler)
- KCNMA1 (potassium calcium-activated channel subfamily M alpha 1)
- UBA6 (ubiquitin like modifier activating enzyme 6)
- ACBD3 (acyl-CoA binding domain containing 3)
- SREK1 (splicing regulatory glutamic acid and lysine rich protein 1)
- FXR1 (FMR1 autosomal homolog 1)
- RPL5 (ribosomal protein L5)
- HDGF (heparin binding growth factor)
- MACF1 (microtubule actin crosslinking factor 1)
- IBTK (inhibitor of Bruton tyrosine kinase)
- RNF145 (ring finger protein 145)
- RPS23 (ribosomal protein S23)
- MCL1 (MCL1 apoptosis regulator, BCL2 family member)
- YWHAQ (tyrosine 3-monooxygenase/tryptophan 5-monooxygenase activation protein theta)
- GIGYF2 (GRB10 interacting GYF protein 2)
- ENO2 (enolase 2)
- CSNK1A1 (casein kinase 1 alpha 1)
- TMEM41B (transmembrane protein 41B)
- SRGN (serglycin)
- TSC22D1 (TSC22 domain family member 1)
- P4HB (prolyl 4-hydroxylase subunit beta)
- SDK1 (sidekick cell adhesion molecule 1)
- SNX14 (sorting nexin 14)
- OPTN (optineurin)
- DDIT4 (DNA damage inducible transcript 4)

Decreased expression (100):
GAPDH, HSPA5, VIM, TMSB10, LOC112694756, CD44, TP63, SCD, TXNRD1, SMURF2, TMSB4X, RPL35A, SEMA3A, ERO1A, RUNX1, FTL, TM4SF1, RAB7A, RPLP1, IARS1, FTH1, TFRC, NPR2, JUN, ARF1,
NPAS2, SP100, FUS, RPLP0, APP, GNAS, HLA-B, SEMA3C, TPT1, KDM3A, KPNB1, ANXA2, EHBP1, EGR1, ZDHHC14, HDLBP, LDHA, PARP14, DLG1, WARS1, AHNAK, EIF4A1, RGS4, EPHA4, TMEM123,
CAVIN1, FBXO11, CADM2, INTS6, SLC38A1, IFIH1, RPS24, GCLM, MAP1LC3B, GNB1, SRGAP1, LOC102724023, FAF1, KLF6, H1-0, LMAN1, TSC22D2, NF1, BICD1, RPS28, ARIH1, CANX, HMGA1, HMGB1, TRIO,
MT1X, SGK1, LRRC23, ZBTB38, FKBP10, ARL6IP1, ANXA1, ASAP1, TAF1D, HNRNPK, ACACA, COTL1, YBX1, RTN3, DDX5, EMP1, EIF4A2, SLC25A36, ZC3HAV1, UBE3C, ABL2, ZNF217, RPL6, TNS3, JMJD1C

Gene list: Topotecan (hydrochloride)_MIA PaCa-2
Topotecan (hydrochloride) perturbation in MIA PaCa-2 cell line (Tahoe Therapeutics)
